Gene set: CPC006 HCC515 6H-ct-200783-10.0
Species: Homo sapiens
Database: Enrichr library LINCS L1000 Chem Pert
Set type: genes differentially expressed after treatment with a drug or compound
Resource: https://clue.io/

Up-regulated or higher (45):
SPR, OR10H2, ITSN1, LAP3, KDM4C, LOC100507009, CDC45, SLC27A3, LARP4, ZNF586, AMT, CLN3, HNF4G, CMAS, PPP3CA, DICER1, CD81, BHMT, AMZ2, ECPAS, RPL18, CD44, CAT, PTBP2, KIAA0319L,
AQP1, WASHC4, TMCO1, IGHM, KLHL21, DDX10, EP300, CAP1, MELK, ERLIN1, HSP90B1, ALDOB, ATP6V0A1, LHX1, ANKRD12, PTK2B, NUDT21, UTP14A, POGLUT2, KLK8

Down-regulated or lower (46):
- KIAA0509
- ERBB3 (erb-b2 receptor tyrosine kinase 3)
- GMNN (geminin DNA replication inhibitor)
- KIF14 (kinesin family member 14)
- CAPN9 (calpain 9)
- ZNF821 (zinc finger protein 821)
- ZP2 (zona pellucida glycoprotein 2)
- DNAH6 (dynein axonemal heavy chain 6)
- ZNF839 (zinc finger protein 839)
- TP53BP1 (tumor protein p53 binding protein 1)
- SGF29 (SAGA complex associated factor 29)
- ZPBP (zona pellucida binding protein)
- ADH5 (alcohol dehydrogenase 5 (class III), chi polypeptide)
- DLGAP1 (DLG associated protein 1)
- ITGBL1 (integrin subunit beta like 1)
- DDR2 (discoidin domain receptor tyrosine kinase 2)
- POLR1HASP (POLR1H antisense, pseudogene)
- PHKB (phosphorylase kinase regulatory subunit beta)
- SPAG7 (sperm associated antigen 7)
- APOA1 (apolipoprotein A1)
- ATP6V1F (ATPase H+ transporting V1 subunit F)
- ZNF148 (zinc finger protein 148)
- CLCA2 (chloride channel accessory 2)
- PPP2R5D (protein phosphatase 2 regulatory subunit B'delta)
- DHRS12 (dehydrogenase/reductase 12)
- AURKA (aurora kinase A)
- PGAM1 (phosphoglycerate mutase 1)
- ZNF93 (zinc finger protein 93)
- ZRSR2 (zinc finger CCCH-type, RNA binding motif and serine/arginine rich 2)
- FANCI (FA complementation group I)
- XBP1 (X-box binding protein 1)
- ZNF862 (zinc finger protein 862)
- ZNF83 (zinc finger protein 83)
- BHLHE40 (basic helix-loop-helix family member e40)
- BCL7A (BAF chromatin remodeling complex subunit BCL7A)
- ZNF84 (zinc finger protein 84)
- HNRNPL (heterogeneous nuclear ribonucleoprotein L)
- AQP1 (aquaporin 1 (Colton blood group))
- PPP2R3C (protein phosphatase 2 regulatory subunit B''gamma)
- API5 (apoptosis inhibitor 5)
- SOX4 (SRY-box transcription factor 4)
- AKR1C1 (aldo-keto reductase family 1 member C1)
- KIF15 (kinesin family member 15)
- ELAVL1 (ELAV like RNA binding protein 1)
- ZNRF4 (zinc and ring finger 4)
- BZW1 (basic leucine zipper and W2 domains 1)
